Organism: Homo sapiens
Source: BioGRID ORCS
Library: Brunello (human) (CRISPRn, knockout, Cas9)
Format: Pool, positive and negative selection
Genes scored: 172
Analysis: MaGeCK
Study: Nguyen NH (2022), PMID 36111891

Hits (172):
- DNAJC11: MaGeCK Score 8.98
- CIAO1: MaGeCK Score 8.14
- TPI1: MaGeCK Score 8.13
- EIF6: MaGeCK Score 7.85
- NMD3: MaGeCK Score 7.05
- POP1 (POP1 ribonuclease P/MRP subunit): MaGeCK Score 6.83
- BUB3: MaGeCK Score 6.6
- CENATAC (centrosomal AT-AC splicing factor): MaGeCK Score 6.4
- DOHH: MaGeCK Score 6.39
- RARS1: MaGeCK Score 6.31
- HSCB: MaGeCK Score 6.19
- RPF2: MaGeCK Score 6.15
- MARS2: MaGeCK Score 6.13
- TRMT112: MaGeCK Score 6.06
- XPO5: MaGeCK Score 6.04
- NOL12: MaGeCK Score 6
- CIAO3: MaGeCK Score 5.99
- NFS1: MaGeCK Score 5.84
- IDH3A: MaGeCK Score 5.78
- TAF1C: MaGeCK Score 5.72
- MTHFD2: MaGeCK Score 5.69
- PES1: MaGeCK Score 5.66
- SAMM50: MaGeCK Score 5.63
- POLR3K: MaGeCK Score 5.63
- GEMIN4: MaGeCK Score 5.61
- WDR18: MaGeCK Score 5.61
- CINP: MaGeCK Score 5.6
- REXO2: MaGeCK Score 5.57
- NHP2: MaGeCK Score 5.49
- NOP10: MaGeCK Score 5.41
- WDR75: MaGeCK Score 5.39
- GPN1: MaGeCK Score 5.26
- SNUPN: MaGeCK Score 5.25
- ILF2: MaGeCK Score 5.23
- DHX35 (DEAH-box helicase 35): MaGeCK Score 5.22
- PPP2R1A: MaGeCK Score 5.22
- TRAPPC11: MaGeCK Score 5.21
- EIF4E: MaGeCK Score 5.21
- CPSF2: MaGeCK Score 5.13
- GART: MaGeCK Score 5.11
- GMPS: MaGeCK Score 5.08
- SDHA: MaGeCK Score 5.07
- DIS3: MaGeCK Score 5.07
- PYROXD1: MaGeCK Score 5.07
- ZPR1: MaGeCK Score 5.07
- HARS2 (histidyl-tRNA synthetase 2, mitochondrial): MaGeCK Score 5.06
- FNTA: MaGeCK Score 5.04
- SUPT4H1: MaGeCK Score 5.03
- AFG2A: MaGeCK Score 5.03
- METTL3: MaGeCK Score 5.02
- FDX2: MaGeCK Score 4.98
- PPP2R2A: MaGeCK Score 4.96
- NLE1: MaGeCK Score 4.92
- PGS1: MaGeCK Score 4.91
- GEMIN8: MaGeCK Score 4.87
- DNLZ: MaGeCK Score 4.87
- HYPK: MaGeCK Score 4.84
- ERCC3 (ERCC excision repair 3, TFIIH core complex helicase subunit): MaGeCK Score 4.83
- TKT: MaGeCK Score 4.79
- SBDS: MaGeCK Score 4.79
- TRMT5: MaGeCK Score 4.79
- TEDC1: MaGeCK Score 4.76
- ZC3H8: MaGeCK Score 4.75
- DAD1: MaGeCK Score 4.72
- METTL14: MaGeCK Score 4.68
- NUS1: MaGeCK Score 4.63
- PDCD11: MaGeCK Score 4.59
- ZFP36L2: MaGeCK Score 4.58
- NEDD8: MaGeCK Score 4.58
- TAF1B: MaGeCK Score 4.57
- YARS2: MaGeCK Score 4.57
- CEP152: MaGeCK Score 4.56
- RNF4: MaGeCK Score 4.54
- NSA2 (NSA2 ribosome biogenesis factor): MaGeCK Score 4.54
- AAMP: MaGeCK Score 4.54
- UQCRFS1: MaGeCK Score 4.54
- COX17: MaGeCK Score 4.52
- WDR74: MaGeCK Score 4.5
- SOD2 (superoxide dismutase 2): MaGeCK Score 4.49
- MTHFD1: MaGeCK Score 4.49
- NOP16: MaGeCK Score 4.42
- DCAF1: MaGeCK Score 4.38
- ZDHHC8: MaGeCK Score 4.38
- GTF3C3: MaGeCK Score 4.36
- RAD1: MaGeCK Score 4.35
- SEC23B: MaGeCK Score 4.35
- MRPS18A: MaGeCK Score 4.34
- UQCRC1: MaGeCK Score 4.34
- PHB2: MaGeCK Score 4.34
- PTEN: MaGeCK Score 4.33
- MRPS12: MaGeCK Score 4.32
- LTO1: MaGeCK Score 4.32
- ZNHIT3: MaGeCK Score 4.31
- CYCS: MaGeCK Score 4.3
- DDX10: MaGeCK Score 4.28
- GNL3: MaGeCK Score 4.25
- AHCY (adenosylhomocysteinase): MaGeCK Score 4.24
- IMMT: MaGeCK Score 4.21
- COA6: MaGeCK Score 4.21
- DHPS (deoxyhypusine synthase): MaGeCK Score 4.2
- LSG1: MaGeCK Score 4.2
- COPS8: MaGeCK Score 4.19
- ERCC2: MaGeCK Score 4.19
- TOP3A: MaGeCK Score 4.18
- MED14: MaGeCK Score 4.17
- SHC1 (SHC adaptor protein 1): MaGeCK Score 4.17
- TELO2 (telomere maintenance 2): MaGeCK Score 4.16
- CHD9: MaGeCK Score 4.16
- LSM11: MaGeCK Score 4.14
- ILF3: MaGeCK Score 4.11
- LRRC8C: MaGeCK Score 4.11
- XRN2: MaGeCK Score 4.1
- GAPDH: MaGeCK Score 4.07
- RPP21: MaGeCK Score 4.07
- NOL11: MaGeCK Score 4.06
- HSD17B12: MaGeCK Score 4.03
- UMPS: MaGeCK Score 4.03
- WDR3: MaGeCK Score 3.96
- RUNX1: MaGeCK Score 3.96
- SEC63: MaGeCK Score 3.93
- UTP23: MaGeCK Score 3.92
- THG1L: MaGeCK Score 3.92
- ATP5PD: MaGeCK Score 3.92
- SOD1: MaGeCK Score 3.91
- SNRNP25: MaGeCK Score 3.91
- HNRNPL: MaGeCK Score 3.91
- MRPL17: MaGeCK Score 3.91
- PPCS: MaGeCK Score 3.9
- PGK1: MaGeCK Score 3.9
- HARS1: MaGeCK Score 3.9
- CKLF: MaGeCK Score 3.88
- TIMM13: MaGeCK Score 3.87
- PGAM1: MaGeCK Score 3.87
- IARS2: MaGeCK Score 3.87
- SDHD: MaGeCK Score 3.84
- INTS5: MaGeCK Score 3.83
- DTYMK (deoxythymidylate kinase): MaGeCK Score 3.83
- EIF2B4: MaGeCK Score 3.81
- ENO1: MaGeCK Score 3.81
- OGT: MaGeCK Score 3.79
- ABCF1: MaGeCK Score 3.79
- PTPN23: MaGeCK Score 3.76
- TAF8: MaGeCK Score 3.75
- SLC35B1: MaGeCK Score 3.75
- SLC25A32: MaGeCK Score 3.74
- CLNS1A: MaGeCK Score 3.74
- NELFB: MaGeCK Score 3.73
- MED22 (mediator complex subunit 22): MaGeCK Score 3.73
- MAK16: MaGeCK Score 3.73
- NUBP1: MaGeCK Score 3.72
- LYRM4: MaGeCK Score 3.71
- MYB: MaGeCK Score 3.71
- INTS13: MaGeCK Score 3.71
- MTREX: MaGeCK Score 3.7
- LSM8: MaGeCK Score 3.69
- AARS2: MaGeCK Score 3.69
- TAMM41: MaGeCK Score 3.69
- ZNHIT2: MaGeCK Score 3.69
- TBC1D3B: MaGeCK Score 3.65
- ELAC2 (elaC ribonuclease Z 2): MaGeCK Score 3.65
- ZNF816-ZNF321P: MaGeCK Score -4.8
- EFHD1: MaGeCK Score -4.84
- FMR1NB: MaGeCK Score -5.05
- LIN37: MaGeCK Score -5.34
- LIG4: MaGeCK Score -5.34
- TDP2: MaGeCK Score -6.45
- MID1IP1 (MID1 interacting protein 1): MaGeCK Score -6.55
- PRKDC: MaGeCK Score -6.67
- RAD54L2: MaGeCK Score -6.98
- ZNF451 (zinc finger protein 451): MaGeCK Score -10.1
- NHEJ1: MaGeCK Score -11.6
- ABCC1: MaGeCK Score -12.1

Screen: Increased/decreased drug resistance in K-562, Etoposide 0.1 µM
Genes with a positive score are those whose KO results in increased resistance to etoposide, so the gene normally functions as an etoposide sensitivity gene|Genes with a negative score are those whose KO results in increased sensitivity to etoposide, so the gene normally functions as an etoposide resistance gene|Hit genes were those with an FDR<0.1
Cells: K-562 (Chronic Myeloid Leukemia Cell Line)
Setup: Drug Exposure, 4 Days, Etoposide 0.1 µM
Phenotype: response to chemicals
